Gene set: CPC019 A375 6H-BRD-K06405410-10.0
Species: Homo sapiens
Database: Enrichr library LINCS L1000 Chem Pert
Set type: genes differentially expressed after treatment with a drug or compound
Resource: https://clue.io/

Up-regulated or higher (52):
ADD3 ADH5 ALDH9A1 ALDOA ANKRD12 APEH ASRGL1 ATP6V0E1 BCL6 BTF3P11 C5 CA14 CA3 CAPRIN1 CCL2 CCL25 CD81 CEP76 CLEC1B CLEC2B CLEC4A COLGALT2 CPD DBI DDX19A
DICER1 EDA EP300 ERG EXOSC4 GRN HSPH1 HTR3A IGHM INO80B IPO7 KAT7 KAZN KHDRBS3 MELK MMP1 MTCL1 NMT1 NPHS1 OSBPL7 PRY PSMB5 PTK2B RPA2 SLC27A3
TLCD3A ZNF586

Down-regulated or lower (12):
- ADAM20 (ADAM metallopeptidase domain 20)
- BMP2K (BMP2 inducible kinase)
- BRAP (BRCA1 associated protein)
- C6orf62 (chromosome 6 open reading frame 62)
- CARD8 (caspase recruitment domain family member 8)
- DYRK2 (dual specificity tyrosine phosphorylation regulated kinase 2)
- ENTPD4 (ectonucleoside triphosphate diphosphohydrolase 4)
- FOXG1 (forkhead box G1)
- HCN2 (hyperpolarization activated cyclic nucleotide gated potassium and sodium channel 2)
- IREB2 (iron responsive element binding protein 2)
- NPRL3 (NPR3 like, GATOR1 complex subunit)
- SND1-IT1 (SND1 intronic transcript 1)
